Silenced gene: NEXN
Species: Homo sapiens
Database: CM4AI KOLF21J CRISPRi Gene Perturbation Atlas, Harmonizome

Up-regulated genes (215):
CASQ1, KLK6, NPIPB11, ANAPC7, LRRC73, GNAT3, IGSF8, OR8D4, DYNC1LI1, NUP43, DRAP1, GLI1, KCNK3, CTNNA2, PRRX1, PPP3CB, P2RX3, PLSCR3, SPATA18, ANKRD2, ETNPPL, HEPACAM, ARFGEF2, GNGT2, SHBG,
RGS8, ATP6V0D2, H2AC1, HPSE, GALE, SLC11A1, H2AC20, CD8B, EXOC3L1, OR51M1, SAP30L, POLR1D, GFI1, CLEC7A, LRRC36, OXTR, PGBDF, NELL1, HEATR9, CPEB4, SLC6A1, NSG2, CTRB1, GKAP1, WSB2,
GRHL3, SLC2A5, ACP4, PSD2, AZGP1, SCGB1A1, CD99, CREB3L3, ART1, XPNPEP2, ATP6V1E2, ILK, FGF16, DNAH12, LST1, ATP13A5, GPR150, SPMIP10, NTN5, SST, KCNJ3, PLVAP, PDC, PCDHGA9, PTPRQ,
VMO1, LOX, RPSA, CABP4, EPGN, UBL4A, HARBI1, OR2A7, FCRLB, TICAM1, GJC2, CXCR2, KIRREL2, F2, ANGPTL3, FUT3, OPCML, NKX2-5, ADCY4, SLC38A3, CACNA1I, TSGA13, NMBR, SLC28A2, ADRA1D,
PODN, SERAC1, CCR7, RBP4, ZNF771, PASD1, EMP1, ASB11, LYNX1, RPL31, GDF9, CTRB2, KCNV1, CXCL16, UCP1, GADD45A, SEC11A, HTR6, FAM3B, MYH15, NT5E, HEPACAM2, ANKRD33, OR2J2, CXCL2,
KLHL31, RNF39, B3GNT6, ADGRE3, TOMM7, SLC7A9, SLC30A2, FKBPL, ANKRD13A, GAD1, ADGRG3, LRFN1, SLC36A2, C6, IL37, SSTR1, MED21, STX11, ST6GALNAC2, SPOCD1, CLEC16A, SCG2, ASAH2, CPO, HSF4,
RSRC2, MAP1LC3C, ZAR1L, CD52, C10orf67, NPIPB9, HNF1A, IL6, UBE2D1, HSPB7, PITPNM3, BLK, TWIST1, GCKR, F8A2, LPAR5, ERGIC3, AGR2, PABPC1L2B, TEX29, MRPS35, CCDC74B, TMSB4X, AGBL4, SLC7A4,
TRPM5, TNFRSF18, ZNF564, PLIN1, H3-5, GFI1B, TRAF3IP3, DAPL1, C22orf42, GARIN1A, HEATR1, UBA7, PAX7, ISLR2, ARG1, RPL36AL, USP53, ALX4, DGCR6, SLC6A3, STK33, PSG9, LGI2, TCAF2, GLT1D1,
C11orf58, KLRF1, LAMA4, CATSPER1, AOC1, TMEM95, SOSTDC1, DDN, ZEB2, TPM3, MILR1, CASP4, IFNL4, KCNT1, CACNG4
